# JUN (DataSet_01_164)

Organism: Homo sapiens
Source: KnockTF
Method: differential expression after knockdown or knockout of a transcription factor or cofactor; direction is not given

Most changed genes, in the source's order (500):
ZNF554, DPPA4, GRAMD2A, KCNA2, KLF7, MYO3B, CTNNA2, IFI6, USP18, IFIT1, MX1, IFI44L, ACKR5, IFI44, BEGAIN, LRRC2, GEM, RPA4, GPR179, MX2, THAP5, PPP6R1, EIF2AK2, IFIT3, XAF1,
RSAD2, IRF7, IFITM4P, CFAP58, CASC2, SPEN, LY6E, TNFRSF9, TMEM151B, STING1, TNFSF10, BCL2L12, PRMT7, S1PR4, DRAP1, DHX58, PRDM8, CREM, CHAF1A, VPS9D1, IFIT5, PHLDA1, GIPC1, ANXA11, CD38,
RRM1, EIF5A, MCM2, TSC22D3, ACP5, CSF2, IL1RN, PARP10, CDC45, TRAIP, CCR5, UTS2R, ZBP1, INSIG1, UNG, LRRN3, HCK, SPHK2, CCL19, BASP1, HEXD, DDIT4, HK1, ARPC1B, IFI16,
SLC2A4RG, EGR4, LAG3, TTLL12, DAPK3, SSBP4, CENPM, TMC6, COMTD1, IFIT2, H4C2, AFG3L1P, TREX1, MRGBP, ARSA, RAP1GAP, CD3G, MOCS3, SYTL3, FBXO6, ZBED2, CD96, FERMT3, ARPC5L, SUSD6,
SCO2, CHTF18, RECQL4, SAMD9L, BHLHE40, ADAMTSL5, CEP15, EHD4, FOS, ZFYVE21, GNB2, TYMS, ANKRD13D, LMAN2, PARP14, MTFR2, SOCS3, DNAJC9, TNFAIP3, RAD51C, EHBP1L1, PDIA3, NAPA, NFKB1, PREB,
TRPM5, MRPL23, IQSEC1, CCL3L3, CD83, MRPL16, FGD3, MAP3K11, PPP2R1A, NEURL1, MPZL3, MYD88, NDOR1, CEBPD, TSEN54, RAB11FIP1, NCSTN, PPP2R2B, CHPF, MCAT, POLR2E, GADD45A, GADD45G, TTC1, ZNF428,
CDYL2, TOMM22, GTF3C2, ARFGAP1, SIGIRR, C3orf18, DTD1, GABARAPL1, RBM25, POLDIP2, ORC6, PARP9, HLA-DRB5, FMO6P, RABEPK, RFC4, GPS2, REEP5, ATP6V0B, REC8, FAM167A-AS1, MDK, MRPS11, ID2, ZC3H4,
WDR62, VPS51, CITED4, CCDC51, NT5C3A, ICAM3, TMEM141, KLC2, LGALS8, HMSD, KIAA0040, MAGOHB, ABHD14A, DRG1, DHCR24, ZSCAN18, MYL6B, PTPRCAP, H3C4, SDHAF2, HAUS5, AMDHD2, HAGH, DTX3L, FDXR,
ITPA, UBE2T, IL17F, SEMA7A, WSB1, GPR137B, HSPA5, GBP3, LTV1, FLT3, SAFB, PCSK1N, ADPGK, POLD3, CMTM6, GLIPR2, MIR17HG, TSPYL2, GOPC, CCNE1, YPEL5, DENND4B, MRPL44, OXSM, TP53INP2,
PLP2, ADK, FASTKD2, PMVK, MAD2L2, CLIC5, MICB, RNPEP, PIK3CG, DCPS, TRIM8, ARMC6, RAC3, NMRAL1, PNPT1, MFSD2A, RNASE1, TXNDC5, RHPN1, TNK2, INPP4B, PRNP, RBIS, PUS3, CCND3,
EIF5, NGDN, ADPRS, ITIH4, NAT14, N4BP1, NPTX1, RAB3GAP2, RPP25L, BBLN, ENG, RMDN1, SP140, PSMD3, MAP6D1, ZDHHC21, PLA2G15, UNC50, NMI, SLX1A, BTBD6, ATP13A1, H1-4, NACC1, ZDHHC16,
UTP23, GKAP1, PDCD4, GSC2, SLC29A1, STS, CYB561, FIBP, FOXP3, PLOD3, DYNC2I2, C1orf50, APOO, SLC38A7, ITPRIPL1, ZNF205-AS1, TMEM177, TM2D2, CAPNS1, CACYBP, ALAS1, DCAF16, HMG20B, PMAIP1, TMEM41B,
MAP3K1, COMMD4, TSLIG1, SMAP2, EPN1, PPP2CA, P2RX4, NIBAN2, C1orf74, ANAPC1, H4C8, STK17B, RALB, GRAP2, ESYT1, TWF2, MYCBP2, TBC1D5, SAMD10, FANCM, CD48, STK26, QDPR, MICA, TMEM191A,
RBL1, SENP5, SLC39A4, COMMD8, PKIA, TEDC1, PPHLN1, IQSEC2, RRP7A, TSR3, FRAT1, TMTC4, PLET1, NLRX1, DUSP15, COPS5, TRAPPC2L, ZMYND8, SCARNA9, USP38, SCPEP1, MRPL17, FASTKD1, HDDC3, QSOX1,
GMIP, PSMD11, MED4, TOMM40L, TMEM88, FAM241B, ZNF512B, TBC1D13, CSRP1, PBX4, RNF216, PLAAT4, DAXX, NELFB, PTPRH, SLC19A1, CCR9, KNSTRN, ARHGAP12, MLX, AIF1, TMEM115, SNORA23, BIK, ACTN4,
UBE2D4, ZSWIM8, MCRIP2, SIVA1, SF3A2, SNRNP70, NUP88, CENPN, RAB15, STK39, TIMP2, DUSP10, PGM1, USP15, NHERF1, HSPA9, MT1E, H4C9, VPS54, RGS16, NDEL1, CRYBG1, SLC25A44, PRXL2A, GTF2F1,
RNF122, MRPL33, MMP17, MED24, MYCNOS, LY6G6D, BLVRB, MON1A, SBF1P1, SLC36A1, MRPL14, ELMO1, NFE2L3, ANXA2R, COG2, SPINT1, ZNF629, CISD2, ARF3, DDX49, PER1, DNM2, IFI27L2, RGS1, FH,
SRP72, ZNF579, RRP1, H4C1, HSD17B4, ATAD3C, PSMD12, C9orf163, IQCE, UBR7, MDP1, TRPT1, NEIL1, SCCPDH, TBC1D10B, SSNA1, DHX16, PES1, LIPA, SMARCAL1, TMEM134, CUEDC2, NCAPD2, HIPK1, TP53TG1,
FLOT1, TMEM95, AGPAT3, AIFM1, ESF1, ANKAR, LIMA1, RELL1, KEAP1, LENG9, C15orf40, PACS1, LRFN4, MPP1, PIP4K2B, CHCHD1, GDI2, LSM12, SLC38A1, ADAMTS7, ACVR1, ARRDC3, OTUB1, IL15, TMEM179B,
CENATAC, EIF3G, PNRC2, LOC100129961, FAM216A, SLC2A14, NANS, CPNE3, FANCA, LRRFIP1, BCAS4, LRRC8A, RRP7BP, ADIPOR2, QRICH1, PLGRKT, NTMT1, RALGDS, C8orf76, ZBED10P, HDAC7, LPCAT3, DNTTIP1, TIPARP, OSTF1
